# CAPZA1

Organism: Homo sapiens
Source: CM4AI KOLF21J CRISPRi Gene Perturbation Atlas, Harmonizome

Up-regulated genes (257):
LHX5, GREM1, UPK1B, DNAJB13, PRR18, TNR, TGM4, NRSN1, FAM222A, CXCR4, OR52A1, VEGFD, NYX, TAS2R42, MED10, PRB1, KCNS1, OR10A2, GOLGA8N, KLK5, KLK8, CALY, AIPL1, NPIPA9, SPP2,
C19orf25, GPR83, SMIM17, NFAM1, OR2A14, STK11IP, SLC6A7, CA1, SMIM10L2B, KIF17, DEGS2, PLGLB1, CNTF, RIIAD1, PABPC1L2B, CSTPP1, MAP3K7CL, MBOAT4, TCTA, APOA1, LRRIQ4, NOTCH2NLR, S100G, TMCC2, DEPDC7,
TIMM9, AZIN2, DYTN, LST1, ROM1, PCDHA11, ZNG1F, EMX2, PDLIM7, C2CD2L, CFAP97D1, HTR3E, LOXHD1, ELF4, AK6, CREBBP, MAD2L1, SLC2A2, H2BC17, MTMR11, HPR, INSM1, TEX13C, SLC22A8, CDH5,
EGLN2, GAL3ST2, SLC2A7, SRD5A2, PALD1, CFAP45, HAS1, CDH26, TNFAIP6, MYH13, LURAP1L, OR1F1, COL9A2, NHLRC4, TTLL8, SCRN1, CASP10, ETNPPL, SPACA5, PRH2, ITGBL1, C6orf58, RNF112, ZNF398, HES3,
MYL3, SLC25A45, MARCHF9, CENPB, FRMPD1, ARK2C, P2RX3, EIF4E1B, MEOX2, SAMD15, FAM216B, VMA12, HPD, EFHC1, ZNF548, PGM5, SPNS2, PRAP1, MEI1, TLK2, PMP22, OLAH, ITGB3, TRADD, GPR87,
ZNF610, OTOF, CFAP54, GGTA1, EIF3CL, TIMD4, IL6, ARMH2, SRPRB, MRC1, ALPK2, ZGLP1, LYRM1, TCL1A, TSKS, CALCOCO1, PLA2G12A, TPH1, SEM1, CRB2, RFWD3, CX3CL1, DLX3, PENK, CSAG3,
MYH3, KLLN, POU2AF1, EXD1, POLR1B, TBX15, HTR6, UNC5B, SLC4A1, HCRTR1, SERP1, DENND6B, TMIGD2, ADTRP, PFN4, ZC3H11C, FOXJ1, ASXL1, NUAK1, PRSS37, TMEM215, QRFP, PPP1R14C, HPGD, PRSS55,
MORN5, ANKRD33, AZGP1, OR52A5, FOLR1, RAD52, MPPE1, PLPP2, TAS1R1, ZNF578, TUBA1C, TNFRSF6B, CCR4, IQUB, IGF2BP1, ZBTB16, PZP, FCMR, AOC1, AVP, ADGRB1, IRF9, UBE2L5, XCR1, ADAM8,
ETV3L, COL19A1, IDO2, TUBA3D, DNAAF1, KCNJ5, ZNF628, POLR2J2, GPRIN1, PRRT4, WNT16, LIX1, PLA2G4B, ERVH48-1, FDXACB1, SDR42E2, BCL11A, HAVCR1, H3-5, MUC16, COX7A1, OR52N2, IL36G, CIITA, RAX,
MISP, HRK, SV2C, ANKRD61, PSMD7, AADACL3, ZC3H11B, OR2B6, PRDM7, RASSF6, RNF227, TNC, MEOX1, TEX46, GALNTL5, UCN, VWC2L, TAS2R4, KCNIP2, SMIM10, PCDHGA11, MYOM3, SIX3, CYSLTR1, OR4F17,
GPX2, FAM25C, ARMCX5-GPRASP2, TRNAU1AP, KRTAP5-11, ZNF841, ARHGAP15
